Experiment: FLI1 KD HUMAN GSE27524 CREEDSID GENE 1596 DOWN
Species: Homo sapiens
Database: ChEA3 benchmark signatures
Content: genes that go down after a single transcription factor is knocked out, knocked down or overexpressed (GEO study)

Genes (259):
TSEN2, CHEK2, CCNA2, ACOT7, ZBTB16, CCDC86, CDC6, CENPM, SPC25, KIF11, PENK, DLGAP5, POLE2, KIF18A, KIF14, POLQ, MARCHF1, NEMP1, CDCA3, DTYMK, ARHGAP19, TAF5, CENPF, CHAF1B, MCM2,
KMO, MCM6, CHRNA5, CENPE, LMNB2, GINS2, NCAPG2, TTC13, BRCA1, CDC25A, CDT1, POP1, WDR76, TEAD4, DLG2, NR0B1, MELK, GTSE1, KIFC1, CLDN1, SMC2, IMPA2, PTGER3, EXOSC5, CHEK1,
IFRD2, FANCI, AUNIP, PRIM1, POLE, SORD, SHCBP1, ZSCAN16, ENO2, CSPG5, PPP1R1A, ZNF107, POLA1, EAF2, NPY, RANGAP1, TFEC, LIG1, BLM, BMAL2, MYBL1, NDC80, BIRC5, SHISAL1, DCLRE1A,
RRM2, PRC1, ADGRG2, TTK, PUS1, BORA, ASF1B, NEK2, BHLHE40, PIMREG, BID, TROAP, SKA1, ALG8, MCM10, SLC29A1, NUDT1, TIPIN, RCC1, HELLS, POU1F1, STEAP3, ADRB3, CCND1, NCAPH,
DCLRE1B, HJURP, DLEU2L, ZWINT, PLK4, KIF22, BRIP1, RHOH, RAD54L, XPO4, SPAG5, PLK1, POLD3, TK1, DKK2, DTL, NPY5R, AURKA, FANCA, CNTNAP2, APOBEC3B, SUV39H1, RRM1, ARHGAP11A, KIF20B,
PEG3, SLCO5A1, UBE2S, RECQL4, RPA2, MCM3, DDX11, GINS3, NCAPG, MKI67, FLI1, GINS4, STIL, PPAN, KIF15, PNP, CEP72, CPB2, CIT, CCNB1, MCM5, CENPA, PKP1, ABHD3, TPX2,
PKMYT1, SLC5A6, DEPDC1, XAGE1B, DNA2, PCDH8, UBE2C, VRK1, KIF20A, TTLL12, MNS1, FOXM1, EXO1, OSBPL3, ORC1, MCM4, CCNF, BRCA2, CDCA4, ERCC6L, PLS1, PRKCB, AEN, PDSS1, RFWD3,
C7, RMI1, E2F8, E2F1, KIF23, CDC45, PSMC3IP, EEF1E1, RNFT2, EXOSC9, DCTPP1, POLR3K, NUSAP1, MCM7, FEN1, PADI2, AURKB, PRPS1, MAD2L1, GMNN, CENPI, ESPL1, OIP5, GNA14, TPSB2,
PARPBP, ADRA1D, CDKN3, CHAF1A, DSN1, POLA2, CTPS1, KIF4A, NPY1R, DSCC1, THEM6, KNTC1, TRIP13, NSD2, NDC1, NUDT15, RAD51AP1, RBL1, CDCA8, CENPN, STEAP1, GINS1, ATAD2, POLD1, NEIL3,
SUV39H2, TACC3, HOOK1, PMCH, RFC5, DNAJC9, NCAPD3, RFC2, LMNB1, PASK, CDC20, ENDOG, CXCR4, CENPU, CALCB, CEP55, RFC3, CLN6, BCL11B, UTS2, DAB1, PBK, CKS1B, GFRA2, CDK1,
BUB1B, WDHD1, KIF2C, ORC6, RNASEH2A, ECT2, HMMR, MYBL2, KIF18B
